Organism: Mus musculus
Source: Enrichr library HDSigDB Mouse 2021
Set type: gene signatures collected for Huntington's disease research
Resource: https://www.hdinhd.org/

Genes (346):
Dglucy, Ccz1, Rfc4, Pla2g6, Aamdc, Kcnq5, Slc38a4, Tmx2, Oxr1, Vps37a, Arrb1, Lrrfip1, Dusp13, Orc3, Kctd9, Pdcd6ip, Snx5, Kmt5a, Tubb4b, Snurf, Satb1, Rrm2b, Tmem109, Cemip2, Asb4,
Hacd1, Ube2d1, Itpr1, Eif2s2, Ccne2, Clcn1, Mat2a, Cst3, Pde4b, Arfgef1, Cope, Vapb, Tsr2, Ttc1, Eif2d, Rhobtb2, Eepd1, Pak1, Prdm4, Exoc4, Calm1, Armc5, Cntnap2, Rasd2, Egln2,
Jpt1, Ssx2ip, Mpp3, Stau2, Myoz1, Nkain1, Nutf2, Ak4, Rhou, Vps41, Sfxn3, Alg14, Rpia, Myh7, Spast, P4ha1, Prxl2b, Tpm3, Hus1, Mlec, Rnf11, Dcph1, Ptp4a2, Mllt11, C2cd2,
Smarcd3, Fuca2, Bpnt2, Ufc1, Alg2, Gpr155, Hsph1, Fhod3, Mgme1, Tceal9, Pla2g7, Tnnt1, Kcnab1, Prmt3, Atg12, Eps15, Cdc50a, Tecr, Fez2, Fn3k, Slc20a1, Drap1, Wnt4, Tlcd4, Arfgap2,
Ube2n, Plaat1, Pno1, Acvr2a, Sh3glb1, Higd1a, Tnnc1, Aimp2, Qser1, Fastkd2, Smoc2, Phkb, Dedd, Farsb, Rala, Cdc42, Dnajb1, Tmem209, Sms, Tfb2m, Capza2, Ibtk, Lclat1, Otud6b, Kpna1,
Sil1, Abcc9, Acyp1, Cul3, Mta1, Xrcc5, Rxrg, Cuedc1, Stat5b, Pole4, Gtf3c6, Nrep, Tmcc2, Sub1, Elob, Ehbp1l1, Ghr, Sec61a2, Reep5, Ccdc50, Naa15, Pdlim7, Gpt2, Fundc1, Rabgef1,
Gde1, Ifngr2, Cap2, Dnaja1, Htra1, Mybph, Ulk2, Ola1, Snrpn, Cacng1, Egln1, Exosc7, Vamp7, Utp6, Pdrg1, Phka1, Gemin7, Asb14, Nudt4, Pitpna, Eloc, St3gal2, Ube2g1, Prr13, Ahnak,
Col15a1, Rtp4, Cbfb, Atp2a2, Pdcd2l, Tab2, Ksr1, Mapk14, Pkp2, Cib2, Cops7a, Anapc5, Gaa, Usp14, Cnih1, Iftap, Ppp1cc, Usp19, Rnf128, Ppp1r14c, H2az1, Ccdc43, Camk2g, Slc37a4, Tmem185a,
Cxcl14, Crkl, Sfxn4, Parp6, Tmem141, Eef1e1, Ank1, Rpp30, Nap1l1, Tpd52, Pmepa1, Phospho2, Sppl2a, Huwe1, Dynll2, Mvb12b, Golph3, Nt5dc3, Gstm7, Dop1b, Cpe, Ubl3, Ccdc88c, B3galnt2, Clns1a,
Sytl2, As3mt, Adi1, Larp1, Cacybp, Smarca1, Glo1, Psmc5, Desi2, Pgm1, Nomo1, Tmem100, Dkk3, Slc25a37, Parm1, Rbfox1, Tafa5, Exoc7, Akirin1, Med7, Macir, Gbp2b, Morf4l2, Tnfaip2, Ccng1,
Pter, Nhp2, Map2k6, Xpr1, Plekhb1, Mtap, Wwp1, Xpo7, Pomk, Limd2, Styx, Eef1akmt1, Actc1, Atp1b2, Mmab, Trip12, Tirap, Rabep1, Exoc6, Pabpc4, Mospd1, Cct6a, Dcun1d1, Herpud1, Cacfd1,
Celf2, Serbp1, Hras, Gid4, Ddit4l, Nfyb, Taf12, Otub2, Sec61b, Sir2l1, Mtrex, Reep1, Gdap1, Dusp3, Actr10, Pi16, Lamtor1, Cks1b, Top1, Prkce, Macrod2, Mllt3, Irf2, Larp1b, Six2,
Laptm4b, Ndufaf5, Kazald1, Apex1, Hspa4, Calm2, Fam3c, Deptor, Mrpl52, Rprd1a, Rnf126, Rsrp1, Lgalsl2, Znhit3, Smyd1, Dym, Amd1, Frzb, Gpcpd1, Fermt2, Il12a, Usp4, Psme3, Tubgcp4, Blzf1,
Kcnc4, Rab28, Myh6, Itm2c, Dnase1l1, Calm3, Nudt2, Smox, Cmbl, Mettl5, Csnk2a1, Capn3, Kpna3, Tspan8, Hikeshi, Lbx1, Cacna1s, Tdrp, Samd8, Trmt112, Igfbp5

Set: Genes Down-Regulated In Expression In Quadriceps Muscle Of Clcn1 Null Myotonic Dystrophy Mice (MOE430A Array) GSE14691
Study: GSE14691
